Organism: Homo sapiens
Source: Enrichr library LINCS L1000 Chem Pert
Set type: genes differentially expressed after treatment with a drug or compound
Resource: https://clue.io/

Up-regulated or higher (31):
DUSP10, PPIL2, ASCC3, IL17RC, IFT81, KRT31, ASIC2, DACT1, SORBS3, NISCH, HESX1, EID1, ALG8, GPER1, DICER1, ARL4C, FZR1, ASF1A, KATNA1, CDV3, DSG2, RNF34, BMAL1, BLOC1S1, AURKA,
BLNK, GPX1, BATF, NOP14-AS1, KDM4C, NR0B1

Down-regulated or lower (18):
BEX4, CPS1, CUL4B, CYP2R1, DLEC1, DPY19L2P2, ENDOU, ENTREP3, FAM149A, GRIK1, JPT2, KNOP1, LOX, NRF1, PRR5, SNHG20, TALDO1, TANC2

Gene set: CPC019 VCAP 6H-BRD-K62818989-10.0
